CPC014 PHH 24H-hy-10044-10.0
Homo sapiens, Enrichr library LINCS L1000 Chem Pert

Set type: genes differentially expressed after treatment with a drug or compound
Resource: https://clue.io/

Up-regulated or higher (44):
- ACAA2 (acetyl-CoA acyltransferase 2)
- ARHGAP19 (Rho GTPase activating protein 19)
- ARHGAP22 (Rho GTPase activating protein 22)
- ARHGEF18 (Rho/Rac guanine nucleotide exchange factor 18)
- BCAP29 (B cell receptor associated protein 29)
- BCL6 (BCL6 transcription repressor)
- BLCAP (BLCAP apoptosis inducing factor)
- BTN2A2 (butyrophilin subfamily 2 member A2)
- C11orf71 (chromosome 11 open reading frame 71)
- CASP6 (caspase 6)
- CCDC59 (coiled-coil domain containing 59)
- CCKBR (cholecystokinin B receptor)
- CHIC2 (cysteine rich hydrophobic domain 2)
- CHRNG (cholinergic receptor nicotinic gamma subunit)
- COL19A1 (collagen type XIX alpha 1 chain)
- COL1A2 (collagen type I alpha 2 chain)
- COMT (catechol-O-methyltransferase)
- COPZ1 (coat protein complex I subunit zeta 1)
- CYP3A7 (cytochrome P450 family 3 subfamily A member 7)
- DARS1 (aspartyl-tRNA synthetase 1)
- DENND1C (DENN domain containing 1C)
- DLEC1 (DLEC1 cilia and flagella associated protein)
- DLGAP2 (DLG associated protein 2)
- EIF5 (eukaryotic translation initiation factor 5)
- F3 (coagulation factor III, tissue factor)
- F7 (coagulation factor VII)
- FOXI1 (forkhead box I1)
- GLP2R (glucagon like peptide 2 receptor)
- GYS1 (glycogen synthase 1)
- H4C4 (H4 clustered histone 4)
- HEMK1 (HemK methyltransferase 1, mitochondrial release factors N(5)-glutamine)
- HNRNPH2 (heterogeneous nuclear ribonucleoprotein H2)
- HOXA2 (homeobox A2)
- ICAM3 (intercellular adhesion molecule 3)
- JPT2 (Jupiter microtubule associated homolog 2)
- MPC2 (mitochondrial pyruvate carrier 2)
- PARP1 (poly(ADP-ribose) polymerase 1)
- PCLAF (PCNA clamp associated factor)
- PRCP (prolylcarboxypeptidase)
- RAP2A (RAP2A, member of RAS oncogene family)
- SKP1 (S-phase kinase associated protein 1)
- SLC5A6 (solute carrier family 5 member 6)
- SMNDC1 (survival motor neuron domain containing 1)
- TRIM13 (tripartite motif containing 13)

Down-regulated or lower (80):
IFNA2, YJU2, ANXA11, ABCB1, CANT1, CNGB1, DLGAP1, IGSF3, ASF1A, LINC01565, ARHGAP28, HLA-DRA, ATP2B2, DEGS1, IGFBP1, TMEM230, FGA, ENPP1, CEP135, GNB5, ECPAS, CBLB, APMAP, CD320, COX7B,
NRP1, LMF2, FEN1, CALM3, NRG1, AKAP13, BAD, CD27, CEP164, ITGA2, CLSTN1, GRB14, ADAM3A, CBFA2T2, BNC2, DRD3, CA12, GAS2, DNAI2, DICER1, CIAO3, COX7A2, ADCY9, CETN3, CDK1,
RHOA, RETREG2, RREB1, CHRDL1, CDC14B, CDK2, CENPN, DNAJC9, ASRGL1, OR2W1, HLA-DMA, DSG2, KLK13, LOX, C6orf62, STAT5B, RPL39L, BATF, C19orf53, NAXD, FERMT2, CRK, DHRS9, ATP9A, DLGAP4,
SHTN1, IGF2R, IMPG1, ATP5PO, NPM1
